# LJP007 HA1E 24H-CGP-60474-0.04

Organism: Homo sapiens
Source: Enrichr library LINCS L1000 Chem Pert
Set type: genes differentially expressed after treatment with a drug or compound
Resource: https://clue.io/

Up-regulated or higher (139):
PRKCB, LYN, ATP6V1A, ALCAM, ENPEP, PPT1, NRGN, AKR1C3, IFT57, BCAP31, SELENBP1, CHRDL1, GULP1, MAN2B1, SYT1, PRKAR2B, SERPING1, AHCYL1, COL4A5, EEF1A2, FRY, HLA-DQA1, CREG1, DPT, COLEC12,
FOLR1, ALDH1A2, COL21A1, CSTA, LOC100170939, SCPEP1, HSPD1, CLDN10, BCHE, METRN, AHCY, ITPR1, GPM6A, ADAMTS1, LDOC1, NR4A2, LOC100272216, IL13RA2, EGFL6, H1-2, GUCY1A1, CERS6, APLP2, ABCA1, MDFIC,
ADH1B, CPD, H4C8, TYROBP, TSPAN3, FCER1G, SIK1, MBP, NEBL, C7, REG1A, LAMP3, XAF1, TTC3, CXADR, NTS, BBX, EIF4G3, BCL11A, PFKM, ATP2C1, TMEM158, KRT19, NRP1, CST3,
CD320, ALDH5A1, RHOBTB3, TMSB15A, SLC34A2, GUSBP3, PON2, SELENOP, ADD3, TFPI, CKB, HMGN5, CRTAP, BACE2, HGF, ETV1, TPSAB1, TMEM164, SEL1L3, COL6A3, KCNJ2, FXYD3, HSPB8, FOXF1, CXCL9,
FMO2, MAOA, UBE2G2, FOS, RBP1, TPSB2, ZNF331, EGR1, POSTN, EPHX1, ANOS1, DDOST, ORAI2, CCL8, HLA-DQB1, TNNT1, COL3A1, ISYNA1, CXCL10, EI24, LTBP1, ENO2, GNAI2, EIF5A, DMTF1,
ZBTB35, STC1, H2BC12, FBLN1, ERBB4, PTPRC, YME1L1, FGFR3, CMTM6, TUSC3, CES1, CFD, CFI, TMBIM6

Down-regulated or lower (109):
ADM, ARFIP2, ATP1B1, AURKA, BIN1, BNIP3, CALM3, CCNA2, CCNB2, CD24, CDC20, CDC25B, CDK1, CEACAM5, CENPU, CLTA, COMP, DCK, DNAJB1, FHL2, FOSL1, FOXO1, FSCN1, GABRP, GATM,
GPATCH8, GPRC5B, HMGCS1, HOXA10, HOXB7, HSPA8, HSPH1, IDI1, IVNS1ABP, JMJD6, KIF14, KLK10, KLK11, KLK5, KLK6, KRT14, KRT17, KRT6B, LDLR, LTF, MALL, MAPKAPK2, MARCKS, MELK, MKI67,
MUC5B, NAV2, NEFH, NMI, NNMT, NOP56, NRN1, NTRK2, NUP62, NXN, PACSIN3, PARP2, PAX8, PCLAF, PCNA, PFKFB3, PFKP, PLK1, PLPP3, PNP, PSMG1, PTPRZ1, PUF60, RAE1, RAPGEF2,
RBM34, RFC3, RFTN1, RNMT, RNPS1, S100A6, SCRG1, SERBP1, SERPINB2, SERPINB5, SLC7A1, SMC4, SMS, SPINK1, SPOCK1, SYNCRIP, TFAP2C, TGFB1I1, TIMM9, TMEM11, TPX2, TUBA4A, TUBB2A, TUBB3, TXLNA,
TYMS, UAP1, UBE2C, UBE2I, UPP1, USP1, USP22, VAPA, XBP1
